AE-37-KS50_1uM
Homo sapiens, Harmonizome dataset NIBR DRUG-seq U2OS MoA Box Gene Expression Profiles

Dose=1uM, Cgp 52432 (Novartis, 132252)

Link: https://pubchem.ncbi.nlm.nih.gov/compound/132252
Set type: drug perturbation
Association: gene-drug perturbation associations by differential expression of gene following drug perturbation
Measurement: gene expression by RNA-seq

Increased expression (6):
RPS29 RPL38 RPLP2 RPL31 HSPA8 MRPL52

Decreased expression (1):
EMB
